Tetrabromodiphenyl Ether Permanently Blood-Liver GSE115143 1
Mus musculus, Enrichr library RNAseq Automatic GEO Signatures Mouse

Study: GSE115143
Set type: genes differentially expressed between conditions of a GEO RNA-seq study

Up-regulated or higher (250):
4930523C07Rik, A4gnt, A930033H14Rik, Abat, Abca8a, Abcb4, Abcc3, Abcc4, Abcc9, Abcd1, Abcd2, Abcd3, Abcg5, Abhd15, Abhd6, Acsm5, Adamts7, Adcy6, Adhfe1, Adora1, Aff1, Afmid, Agl, Ak4, Akr1d1,
Akr1e1, Aldh3a2, Amz1, Angel2, Angptl2, Angptl3, Ano1, Aox1, Ar, Arel1, Arhgap21, Bhlhe40, Bmp6, Bmp7, Capza1-ps1, Ccbe1, Ccdc171, Cdc42bpg, Cep68, Cerkl, Ces1g, Chd3, Chst15, Ciart, Clmp,
Clstn3, Cnmd, Cnnm1, Corin, CR974586.6, CT868723.1, Ctdsp2-ps, Cxcl12, Cybrd1, Cyp2a5, Cyp2b13, Cyp2c37, Cyp2c39, Cyp2c50, Cyp2c54, Cyp2d34, Cyp2e1, Cyp3a41a, Cyp4a10, Cyp4a12b, Cyp4a14, D130043K22Rik, Ddah1, Dgat2, Dhrs7l,
Dio1, Dnah11, Dock7, Dock8, Dock9, Dpp4, Dsg1c, Eeig1, Ehhadh, Elapor1, Elovl6, Ephx1, Ercc6l2, Esrrg, F2r, Fbxo40, Fmo2, Fv1, Rgs16, Gm10233, Gm12366, Gm12751, Gm13301, Gm13302, Gm13597,
Gm14026, Gm14445, Gm17709, Gm1980, Gm2163, Gm26596, GM26602, Gm3883, Gm44973, Gm4956, Gm5835, Gm6039, Gm6061, Gm7114, Gm7389, Gm7902, Gm8036, Gm8116, Gpr135, Grid1, Gse1, Gstt3, Gys2, H2-T3, Hey2,
Hipk2, Hmgn3, Homer2, Ifi203-ps, Iqsec2, Irs1, Ism2, Itprid2, Kif16b, Kirrel3, Klhl4, Lefty1, Lrp4, Lrrc15, Lrtm1, Ltbp4, Marcksl1-ps4, Mas1, Mat1a, Mc3r, Mfn2, Mgam2-ps, Mme, Mrgprb11-ps, Muc16,
Mup-ps10, Mup-ps12, Mup-ps16, Mybl2, Naaladl2, Nampt, Nat8f7, Ncoa4, Ncor2, Nfic, Nrp2, Ntng2, Nynrin, Osbpl3, Osbpl5, Papln, Papss2, Pbx1, Pde4d, Pdf, Pdk2, Pdp2, Pdpr, Phf19, Piezo2,
Pkhd1, Pla2g6, Plekhb1, Plscr2, Plxna4, Pm20d1, Pm20d2, Pnldc1, Poc1a, Podn, Pparg, Ppm1a, Prelp, Prkcg, Prkg1, Prrg3, Rab43, Ranbp3l, Rap2a, Rbm47, Reep6, Reln, RP23-64O4.3, RP24-229E19.1, Rps12,
Rps16-ps2, Cd36, Sema5b, Serpina6, Serpinb1a, Sfxn5, Sh2b3, Shpk, Slc12a7, Slc13a2, Slc16a5, Slc16a7, Slc22a29, Slc35g1, Slc5a6, Slc6a16, Sord, Spry4, Srcap, Sulf1, Sulf2, Sun3, Teddm2, Tenm3, Themis,
Tln2, Tlr5, Tmem184a, Tmprss4, Tmt1a, Tmtc2, Tnxb, Tox, Tpo, Ttc38, Ugt1a1, Ugt1a9, Ugt3a2, Unc93a2, Upk1b, Usf3, Usp2, Vegfb, Vil1, Vtcn1, Vwa8, Wdr62, Wee1, Zfp609, Zxda

Down-regulated or lower (250):
2610524H06Rik Abracl Acmsd Actb Adcy1 Ahi1 Apcs Apoc2l Arl2bp Arpc5 Atg9b Atp2b2 Atp6-ps Atp6v0e AW822252 Bbln Bloc1s2 Bok C1rb Caap1 Capza1 Ccl2 Ccna2 Cd9 Cdca7
Cdkn1a Chid1 Ckap2l Cldn14 Clp1 Cnga1 Col11a2 Col7a1 Comt Cpne8 Crybb3 Cyp21a1 Dbndd2 Dcps Defb1 Dhx58 Dlx6 Dnajc17 Dnmt3b Dtx4 Dus2 Dynlt1b E030030I06Rik E2f7 Eef1akmt1
Eef1e1 Eid1 Elmod2 Elovl3 Ercc1 Erhrt-ps Erp29 Evc Exog Faap20 Fabp5 Fam187b Fgg Fgl1 Fhl3 Fkbp11 Fkbp1a Fkbp3 Gadd45g Gale Gimd1 Glo1 Gm10036 Gm10182 Gm10240
Gm10243 Gm10288 Gm12191 Gm13370 Gm13988 Gm14681 Gm15515 Gm18985 GM28048 Gm28438 Gm379 Gm43712 Gm44578 Gm5697 Gm57858 Gm6741 Gm7694 Gm8797 Gmds Gsdme Gtf2a2 H1f2 H2-T22 H2-T23 H3c15
H3f3b Hikeshi Hnrnpc Hpf1 Hpx Hsp90aa1 Hspb1 Ifi47 Ift20 Igtp Insig2 Irak1bp1 Irgm1 Isg15 Itgae Jmjd7 Lag3 Lcn2 Ldha Lrg1 Lrp11 Mad2l2 Manf Me3 Mlkl
Mrap2 Mrgbp Mrps6 Mthfd2 Mthfr Mustn1 Mvd Nlrp12 Nnmt Cnp Nr2c2ap Nras Nucb2 Nudt5 Oas1g Ocstamp Orm1 Orm2 Orm3 Pcgf1 Pde6h Pdgfc Pdia6 Pdrg1 Pgm3
Phex Pla2g12b Pla2g4b Pld1 Plin2 Pnp Polr3k Ppa1 Prelid2 Prpsap2 Ptma Ptpdc1 Ptrh1 Pycr1 Ran Rbm20 Rhoc Rnf144b RP23-154H18.2 RP23-296K6.1 RP24-77E13.10 Rpap3 Rpl10-ps6 Rpl17-ps5 Rpl22l1
Rpl27-ps3 Rpl35a-ps2 Rpl35a-ps3 Rpl35a-ps4 Rpl35a-ps6 Rpn1 Rps12-ps3 Rps12-ps9 Rps2-ps13 Rps21 Rps25-ps1 Rtl8b S100a10 Saa1 Saa2 Saa3 Sdf2l1 Sebox Sec61b Sec61g Selenbp2 Selenok Sema6b Serpina10 Serpina12
Sertad4 Sfi1 Sft2d1rt Slc33a1 Slc35b1 Slc39a1 Slc45a1 Smpd3 Sms Snrpb2 Snupn Spcs2 Spsb3 Srgap3 Srsf3 Srsf7 Ssr2 Stx7 Tardbp Tbcb Tceal9 Thyn1 Tm4sf4 Tmem128 Tmem167
Tmem230 Tmem263 Tmem68 Tnfaip8l1 Tox2 Tpm3-rs7 Trim13 Tubb2a Txk U2af1 Ube2n Ube2u Ube3d Usp18 Vamp4 Vmp1 Wsb1 Xlr3b Xlr4b Ydjc Zap70 Zbp1 Zdhhc2 Zfp968-ps Zfp979
